Gene list: CRCGN017_MCF10A.TP53.M_24H:I22
Species: Homo sapiens
Database: Harmonizome dataset Carcinogenome Chemical Perturbation Carcinogenicity Signatures
Description: methyleugenol 101.98 um perturbation at 24 h in MCF10A.TP53.M (Carcinogenome)
Set type: small molecule perturbation
Association: gene-small molecule perturbation associations by differential expression of gene following small molecule perturbation
Measurement: gene expression by L1000 assay

Increased expression (9):
- METRN (meteorin, glial cell differentiation regulator)
- CNRIP1 (cannabinoid receptor interacting protein 1)
- AGL (amylo-alpha-1,6-glucosidase and 4-alpha-glucanotransferase)
- HBB (hemoglobin subunit beta)
- BDH1 (3-hydroxybutyrate dehydrogenase 1)
- RPS6KA1 (ribosomal protein S6 kinase A1)
- KDM5D (lysine demethylase 5D)
- HBA1 (hemoglobin subunit alpha 1)
- SLC35A3 (solute carrier family 35 member A3)

Decreased expression (21):
- YARS2 (tyrosyl-tRNA synthetase 2)
- HMG20B (high mobility group 20B)
- DNM1L (dynamin 1L)
- AKR7A2 (aldo-keto reductase family 7 member A2)
- CAPRIN2 (caprin family member 2)
- PSIP1 (PC4 and SRSF1 interacting protein 1)
- CIAPIN1 (cytokine induced apoptosis inhibitor 1)
- KRT14 (keratin 14)
- NISCH (nischarin)
- GDF15 (growth differentiation factor 15)
- COTL1 (coactosin like F-actin binding protein 1)
- MTERF3 (mitochondrial transcription termination factor 3)
- DENR (density regulated re-initiation and release factor)
- MSN (moesin)
- MAP4K4 (mitogen-activated protein kinase kinase kinase kinase 4)
- HIF1A (hypoxia inducible factor 1 subunit alpha)
- RESF1 (retroelement silencing factor 1)
- PIGG (phosphatidylinositol glycan anchor biosynthesis class G (EMM blood group))
- INTS13 (integrator complex subunit 13)
- LOC124905557 (eukaryotic translation initiation factor 1A, X-chromosomal)
- ANXA2 (annexin A2)
